phenylpropanolamine-6699
Homo sapiens, Harmonizome dataset CMAP Signatures of Differentially Expressed Genes for Small Molecules

Set type: small molecule perturbation
Association: gene-small molecule associations by differential expression of gene following small molecule perturbation
Measurement: gene expression by microarray

Increased expression (96):
- AADAC (arylacetamide deacetylase)
- AAGAB (alpha and gamma adaptin binding protein)
- ACOX3 (acyl-CoA oxidase 3, pristanoyl)
- ADAP2 (ArfGAP with dual PH domains 2)
- ADH1A (alcohol dehydrogenase 1A (class I), alpha polypeptide)
- AIF1 (allograft inflammatory factor 1)
- APC (APC regulator of Wnt signaling pathway)
- ATG10 (autophagy related 10)
- ATOSB (atos homolog B)
- BMP7 (bone morphogenetic protein 7)
- C2CD2L (C2CD2 like)
- CA1 (carbonic anhydrase 1)
- CACNB1 (calcium voltage-gated channel auxiliary subunit beta 1)
- CD6 (CD6 molecule)
- CDH6 (cadherin 6)
- CEP135 (centrosomal protein 135)
- CHRNB3 (cholinergic receptor nicotinic beta 3 subunit)
- CLSTN3 (calsyntenin 3)
- CNGA1 (cyclic nucleotide gated channel subunit alpha 1)
- CNOT4 (CCR4-NOT transcription complex subunit 4)
- CUBN (cubilin)
- DEPP1 (DEPP autophagy regulator 1)
- DZIP1 (DAZ interacting zinc finger protein 1)
- EBF2 (EBF transcription factor 2)
- ENTPD4 (ectonucleoside triphosphate diphosphohydrolase 4)
- ETV1 (ETS variant transcription factor 1)
- FAM162A (family with sequence similarity 162 member A)
- FAM234B (family with sequence similarity 234 member B)
- FOSL2 (FOS like 2, AP-1 transcription factor subunit)
- GABRR2 (gamma-aminobutyric acid type A receptor subunit rho2)
- GPER1 (G protein-coupled estrogen receptor 1)
- GSTT2 (glutathione S-transferase theta 2 (gene/pseudogene))
- GZMK (granzyme K)
- H4C8 (H4 clustered histone 8)
- HSPB6 (heat shock protein family B (small) member 6)
- IKZF1 (IKAROS family zinc finger 1)
- IL11 (interleukin 11)
- KCNJ2 (potassium inwardly rectifying channel subfamily J member 2)
- KCNMB2 (potassium calcium-activated channel subfamily M regulatory beta subunit 2)
- KMO (kynurenine 3-monooxygenase)
- LCMT2 (leucine carboxyl methyltransferase 2)
- LLPH (LLP homolog, long-term synaptic facilitation factor)
- LMX1B (LIM homeobox transcription factor 1 beta)
- LRRC37A4P (leucine rich repeat containing 37 member A4, pseudogene)
- LRRFIP1 (LRR binding FLII interacting protein 1)
- LYPD1 (LY6/PLAUR domain containing 1)
- MAP2K6 (mitogen-activated protein kinase kinase 6)
- MED16 (mediator complex subunit 16)
- MIA2 (MIA SH3 domain ER export factor 2)
- MMP11 (matrix metallopeptidase 11)
- MYOZ3 (myozenin 3)
- N4BP2L2 (NEDD4 binding protein 2 like 2)
- NF1 (neurofibromin 1)
- NNMT (nicotinamide N-methyltransferase)
- NOD2 (nucleotide binding oligomerization domain containing 2)
- NPY2R (neuropeptide Y receptor Y2)
- NUDC (nuclear distribution C, dynein complex regulator)
- PADI1 (peptidyl arginine deiminase 1)
- PAQR5 (progestin and adipoQ receptor family member 5)
- PGM5 (phosphoglucomutase 5)
- PIK3R4 (phosphoinositide-3-kinase regulatory subunit 4)
- PIP5K1A (phosphatidylinositol-4-phosphate 5-kinase type 1 alpha)
- PLA2G6 (phospholipase A2 group VI)
- PPIL2 (peptidylprolyl isomerase like 2)
- PPP3R1 (protein phosphatase 3 regulatory subunit B, alpha)
- PSKH1 (protein serine kinase H1)
- PTCH2 (patched 2)
- RARG (retinoic acid receptor gamma)
- RHOT2 (ras homolog family member T2)
- RMND5A (required for meiotic nuclear division 5 homolog A)
- RPL35A (ribosomal protein L35a)
- RUNX1 (RUNX family transcription factor 1)
- SEC14L4 (SEC14 like lipid binding 4)
- SFRP5 (secreted frizzled related protein 5)
- SHMT1 (serine hydroxymethyltransferase 1)
- SIGLEC6 (sialic acid binding Ig like lectin 6)
- SIGLEC8 (sialic acid binding Ig like lectin 8)
- SLC22A7 (solute carrier family 22 member 7)
- SLC5A3 (solute carrier family 5 member 3)
- SP1 (Sp1 transcription factor)
- SPSB3 (splA/ryanodine receptor domain and SOCS box containing 3)
- SSX3 (SSX family member 3)
- ST8SIA4 (ST8 alpha-N-acetyl-neuraminide alpha-2,8-sialyltransferase 4)
- THRB (thyroid hormone receptor beta)
- TIMP4 (TIMP metallopeptidase inhibitor 4)
- TRD (T cell receptor delta locus)
- TRIM49 (tripartite motif containing 49)
- TSC22D3 (TSC22 domain family member 3)
- TUBA3C (tubulin alpha 3c)
- URB1 (URB1 ribosome biogenesis factor)
- VCAN (versican)
- WNT3 (Wnt family member 3)
- ZFP30 (ZFP30 zinc finger protein)
- ZNF609 (zinc finger protein 609)
- ZNF639 (zinc finger protein 639)
- ZNF75D (zinc finger protein 75D)

Decreased expression (97):
- H2AC15 (H2A clustered histone 15)
- HROB (homologous recombination factor with OB-fold)
- C22orf46P (chromosome 22 open reading frame 46, pseudogene)
- ZNF324 (zinc finger protein 324)
- LOC729164
- NKX3-2 (NK3 homeobox 2)
- TCEAL2 (transcription elongation factor A like 2)
- CGA (glycoprotein hormones, alpha polypeptide)
- RUSC2 (RUN and SH3 domain containing 2)
- IQSEC2 (IQ motif and Sec7 domain ArfGEF 2)
- HERC6 (HECT and RLD domain containing E3 ubiquitin protein ligase family member 6)
- HNRNPA3P1 (heterogeneous nuclear ribonucleoprotein A3 pseudogene 1)
- NAA80 (N-alpha-acetyltransferase 80, NatH catalytic subunit)
- IFNAR1 (interferon alpha and beta receptor subunit 1)
- VPS33A (VPS33A core subunit of CORVET and HOPS complexes)
- SOBP (sine oculis binding protein homolog)
- ABHD18 (abhydrolase domain containing 18)
- GBX2 (gastrulation brain homeobox 2)
- ST3GAL5 (ST3 beta-galactoside alpha-2,3-sialyltransferase 5)
- TIGD6 (tigger transposable element derived 6)
- MMRN2 (multimerin 2)
- FKBP5 (FKBP prolyl isomerase 5)
- BAG4 (BAG cochaperone 4)
- GSTA3 (glutathione S-transferase alpha 3)
- QSER1 (glutamine and serine rich 1)
- ZNF492 (zinc finger protein 492)
- SCIN (scinderin)
- NPFFR1 (neuropeptide FF receptor 1)
- CNNM1 (cyclin and CBS domain divalent metal cation transport mediator 1)
- CRYBA2 (crystallin beta A2)
- LRRC61 (leucine rich repeat containing 61)
- ZNF668 (zinc finger protein 668)
- MRPL41 (mitochondrial ribosomal protein L41)
- ZBTB22 (zinc finger and BTB domain containing 22)
- KLHL4 (kelch like family member 4)
- HOOK1 (hook microtubule tethering protein 1)
- DNAH7 (dynein axonemal heavy chain 7)
- CHRDL1 (chordin like 1)
- RAC3 (Rac family small GTPase 3)
- SYT17 (synaptotagmin 17)
- DPF3 (double PHD fingers 3)
- PRSS22 (serine protease 22)
- PRELID3A (PRELI domain containing 3A)
- RIBC2 (RIB43A domain with coiled-coils 2)
- C1orf56 (chromosome 1 open reading frame 56)
- ZNF778 (zinc finger protein 778)
- MTSS2 (MTSS I-BAR domain containing 2)
- ZNF675 (zinc finger protein 675)
- DPYS (dihydropyrimidinase)
- PTK7 (protein tyrosine kinase 7 (inactive))
- SCUBE3 (signal peptide, CUB domain and EGF like domain containing 3)
- FAT4 (FAT atypical cadherin 4)
- USP27X (ubiquitin specific peptidase 27 X-linked)
- KAZALD1 (Kazal type serine peptidase inhibitor domain 1)
- BTBD8 (BTB domain containing 8)
- BRINP2 (BMP/retinoic acid inducible neural specific 2)
- CCL27 (C-C motif chemokine ligand 27)
- PCDH12 (protocadherin 12)
- RPL13P5 (ribosomal protein L13 pseudogene 5)
- MMP9 (matrix metallopeptidase 9)
- EPN3 (epsin 3)
- CDK3 (cyclin dependent kinase 3)
- RAPSN (receptor associated protein of the synapse)
- KRT9 (keratin 9)
- TAF15 (TATA-box binding protein associated factor 15)
- DMTN (dematin actin binding protein)
- LMO7 (LIM domain 7)
- PLEKHB1 (pleckstrin homology domain containing B1)
- APBB3 (amyloid beta precursor protein binding family B member 3)
- H2AC18 (H2A clustered histone 18)
- PLEKHF1 (pleckstrin homology and FYVE domain containing 1)
- LPAR4 (lysophosphatidic acid receptor 4)
- REM1 (RRAD and GEM like GTPase 1)
- TINAGL1 (tubulointerstitial nephritis antigen like 1)
- DHODH (dihydroorotate dehydrogenase (quinone))
- NPM3 (nucleophosmin/nucleoplasmin 3)
- PRB3 (proline rich protein BstNI subfamily 3)
- B4GALNT1 (beta-1,4-N-acetyl-galactosaminyltransferase 1)
- FKBP10 (FKBP prolyl isomerase 10)
- SCN10A (sodium voltage-gated channel alpha subunit 10)
- GRAMD1C (GRAM domain containing 1C)
- SCAMP5 (secretory carrier membrane protein 5)
- CLCA1 (chloride channel accessory 1)
- PACS1 (phosphofurin acidic cluster sorting protein 1)
- IL1RAPL2 (interleukin 1 receptor accessory protein like 2)
- H2BC15 (H2B clustered histone 15)
- IER3IP1 (immediate early response 3 interacting protein 1)
- C1RL (complement C1r subcomponent like)
- P3H4 (prolyl 3-hydroxylase family member 4 (inactive))
- RAG2 (recombination activating 2)
- FAM86C1P (family with sequence similarity 86 member C1, pseudogene)
- PDE8B (phosphodiesterase 8B)
- ARHGEF1 (Rho guanine nucleotide exchange factor 1)
- PRSS53 (serine protease 53)
- SLC4A3 (solute carrier family 4 member 3)
- DDN (dendrin)
- DCLRE1B (DNA cross-link repair 1B)
